# Ikka Initiation Apc Mutant GSE101415 1

Organism: Mus musculus
Source: Enrichr library RNAseq Automatic GEO Signatures Mouse
Set type: genes differentially expressed between conditions of a GEO RNA-seq study

Up-regulated or higher (250):
Tubb6, Gsto1, Abca2, Anxa6, Bcl2l1, Col18a1, Rarg, Bin1, Loxl4, Vnn1, Kdm5d, RP24-560O24.2, Ces2g, Sdc1, Gna15, Loricrin, Areg, Frrs1, Tm4sf1, Krt14, Flot2, Gja1, St3gal4, Cdk18, Agrn,
Sfxn3, Ajuba, Ugdh, Anxa3, Ptpre, S100a16, Stra6, Clu, Npnt, Phlda3, Cd151, Itga3, Il33, Sema4b, Sgsm1, Rap1gap, Suox, Cdkn1a, Anxa13, Pea15a, Id2, Ier5, Zfp385a, Ccnd1, Dap,
Slc25a48, Ptk2b, Plat, Man2b2, Lamb3, Gclc, Abcb1b, Sytl1, Ecm1, Rab11fip5, Prom2, Msn, Tsku, Gpr137b, Gpc1, Perp, Itm2b, Pla2g4a, Pacsin3, Ier3, Cav2, Ano3, Zfp365, Pmepa1, Mtmr11,
Capg, Pcsk6, Cadm4, Ugt1a7c, Psapl1, Trip10, Sgk1, Gltp, Ahr, Osbpl5, Ggta1, Tinagl1, Hgfac, Rps6ka4, Ctse, Wnt7b, Tmem184b, Anxa5, Nbl1, S100a6, Tmem43, Ptpn13, Sema3c, Coq10b, Selenon,
Pml, Cav1, Ano1, Ptprr, P2ry6, Itpr2, Hsd3b7, Abcc3, Myo1c, Slc45a3, Plcg2, Vill, Phldb1, Pip4k2a, Hcfc1r1, Tnfaip2, Mcam, Als2cl, Gabrp, Cdc42ep2, Lamc1, Hsd17b11, Card10, Arhgef40, Nfe2l2,
Wdr35, Ahrr, Slc4a11, Gprc5a, Spns2, Ankrd1, Btc, Ak1, Ccdc3, Tnfrsf10b, Gjb4, Anxa8, Abhd5, Jag1, Ltbp3, Plaur, Paqr7, Pam, Smurf1, Mab21l4, St3gal2, Lamb2, Plod2, Dscaml1, Plau,
Lamc2, Ptk7, Timp2, Irf2bpl, Dhrs1, Bmp1, Glipr1, Efemp1, Crip2, Ugt1a6a, Mmp14, Hk1, Mall, Ptp4a3, Syt8, Hspa1b, Tob1, Hnf1b, Plec, Adgre5, Rin1, Unc5b, Sema3f, Fam171a1, Epn3,
Sprr1a, Itgb4, Mtap, Mal, Klf4, Ehd2, Itgb6, Rhof, Lgals3, Itpripl2, Adamtsl4, Hoxa9, Mboat1, Tnfrsf12a, Plin2, Arl4c, Iqce, Stom, Ncs1, Mgat3, Taf6, Tnfaip3, Msln, Krt7, Reep5,
Ehbp1l1, Ccdc9b, Filip1l, Ass1, Cavin1, Cd99l2, Bace1, Hs3st1, Cyth3, Runx2, Ptgs1, Ccn2, Esd, Rab31, Tor4a, Bahcc1, Aldh3a1, Fam216a, Pdlim7, Akr1b8, Tsc22d1, Plcd3, Fam20c, Sbsn, S100a14,
Cyp2s1, Dusp1, Fer1l4, Serpinb5, Emp1, Pear1, Homer3, Mfge8, Hpcal1, Dgka, Abhd4, Sptbn2, Me1, Tusc3, Adgrl1, Fam111a, Tmbim1, Rgs12, Gm2a, Slc4a4, Aldh2, Atp6v0a1, Mmp28, Stx2, Fosl1

Down-regulated or lower (250):
Abcg5, Abhd3, Abi3, Acot11, Acp5, Acsl1, Acss1, Acvr1b, Adck5, Add3, Adora1, Afap1l1, Agr2, Akr1c12, Akr1c13, Aldh1a7, Aldh1b1, Aldh1l1, Aldh5a1, Ano9, App, Arhgap29, Arhgef26, Arrb1, Ascl2,
Asns, Aspa, Atp1b1, Axin2, B4galt5, BC021891, Bcl2l14, Bdh1, Blnk, Bub1b, Ca2, Calml4, Casp1, Cbx7, Cdca7, Cds1, Cdx2, Ceacam1, Cep55, Cers4, Cers6, Cfb, Cftr, Cgas, Chchd10,
Chd9, Chdh, Chuk, Clca3b, Cln6, Cmah, Cmtm7, Cnn3, Cotl1, Cracdl, Cryl1, Dach1, Dapk2, Dennd11, Dennd2b, Dsc2, Dtx4, Ecscr, Eda2r, Edn1, Elf3, Eml4, Engase, Entrep1, Epb41l4b,
Epb41l5, Epcam, Epha3, Ephb2, Eps8, Erap1, Erfe, Etfbkmt, Etv6, Fam3d, Far2, Fcgbp, Fut8, Fzd7, Galk1, Galm, Galnt4, Gata4, Glrx, Gm13237, Gmds, Gpd1l, Gpld1, Gpx2, Grhl3,
Gucy2c, Hmgn5, Hnf4a, Homer2, Hook1, Hopx, Hunk, Icosl, Idh3a, Iffo2, Ifitm2, Ifitm3, Ihh, Ildr1, Itln1, Ivns1abp, Jakmip1, Jaml, Kcne3, Kcnk6, Khsrp, Krt23, Lgals2, Lgr5, Limk2,
Liph, Lmnb2, Lrig1, Lrp4, Lta4h, Lypd8l, Lzts3, Map3k13, Me3, Mgam, Mgat4a, Mgat4c, Miga1, Mlxipl, Mmp7, Mpc1, Mrps31, Ms4a10, Mtus1, Muc13, Myb, Mycl, Myo15b, Myo1a, Myo7b,
Naip5, Naip6, Napepld, Nav2, Ncapd2, Nceh1, Nectin2, Nectin3, Nedd9, Nemp1, Ngef, Npas2, Nup210, Oat, Ocln, Oxct1, Pfkp, Pigr, Pip5k1b, Pkdcc, Pkp2, Plac8, Plagl2, Plce1, Plch2,
Plcl2, Pon2, Ppfibp2, Ppp1r1b, Prkg2, Prss32, Psmb10, Ptgr1, Ptprh, Pycard, Rab15, Rab43, Rin2, Rnase4, Rnf128, Rnf32, Rpia, Rtn4rl1, Scml4, Sephs2, Septin5, Serinc3, Serpinb1a, Sgpp2, Shcbp1,
Shmt1, Siral2, Slc12a8, Slc17a4, Slc25a35, Slc28a2, Slc35g1, Slc38a6, Slc39a8, Slc40a1, Slc5a9, Soat1, Sorcs2, Sord, Sort1, Spry1, Sptssa, Sptssb, Ssx2ip, St6galnac2, Stard4, Stard5, Stard7, Sting1, Tc2n,
Tent5a, Tff3, Tfrc, Tifa, Tlcd4, Tln2, Tmem131l, Tmem158, Tmem176a, Tmem176b, Tmem268, Tmlhe, Tmprss4, Tnfrsf11a, Tnfrsf11b, Tnfrsf19, Lcp1, Tppp, Trit1, Txndc16, Uck2, Vav3, Vdr, Wipf3, Zmynd8

Study: GSE101415
